nifurtimox-7328
Homo sapiens, Harmonizome dataset CMAP Signatures of Differentially Expressed Genes for Small Molecules

Set type: small molecule perturbation
Association: gene-small molecule associations by differential expression of gene following small molecule perturbation
Measurement: gene expression by microarray

Increased expression (98):
ZNF223 MTA1 OBSCN LPCAT4 EGFL7 PDK3 TET3 HLA-C IFT54 UTRN SLC47A1 ST3GAL6 RIPOR1 MAFK TMOD1 EEA1 HFE ADAM22 PPIL2 B9D2 MICOS10P1 ACVR1B CDC25C KLHL27 GPLD1
SLC1A4 HNMT NCAPH2 SCAPER SENP7 PLXNA3 RHOBTB2 SEC24D FADS3 CYP2W1 RSPH14 TADA3 SLCO2A1 TNK1 TMLHE KLK2 MTMR8 ULK2 MOCS1 HIPK2 EFNA3 BICD1 MARK4 DRC9 MYO1B
ZNF74 PLA2G6 UPF3A IGFALS E2F4 TRPC5 VAMP2 ZNF532 STMN1 LOC257152 IFI35 SASH1 SRI ABCC3 TRPV6 MAP2K5 HOXC5 HOXA4 FST ADAP1 SSX3 RGS12 SH3BP2 FGFR4 CCDC186
TIMP3 KCNC1 SHANK2 RUNX1 BBS9 TNFRSF8 ZFHX4 KCTD17 SMC1A RAB11B CEACAM7 SBF1 USP20 ATP8A1 MMP16 PXN GOLGA2 FZR1 ZNF224 JHY CACNA1H ZNF440 BRSK2

Decreased expression (98):
- ABCC4 (ATP binding cassette subfamily C member 4 (PEL blood group))
- ADPRM (ADP-ribose/CDP-alcohol diphosphatase, manganese dependent)
- ANKZF1 (ankyrin repeat and zinc finger peptidyl tRNA hydrolase 1)
- ANXA2P3 (annexin A2 pseudogene 3)
- APH1B (aph-1B gamma-secretase subunit)
- ASH1L (ASH1 like histone lysine methyltransferase)
- ATP8B2 (ATPase phospholipid transporting 8B2)
- BMERB1 (bMERB domain containing 1)
- C14orf93 (chromosome 14 open reading frame 93)
- CCDC25 (coiled-coil domain containing 25)
- CENPQ (centromere protein Q)
- CLDN15 (claudin 15)
- CLK3 (CDC like kinase 3)
- CLN6 (CLN6 transmembrane ER protein)
- CUEDC1 (CUE domain containing 1)
- CYP1A1 (cytochrome P450 family 1 subfamily A member 1)
- DDX54 (DEAD-box helicase 54)
- DNALI1 (dynein axonemal light intermediate chain 1)
- EDC3 (enhancer of mRNA decapping 3)
- ELOVL4 (ELOVL fatty acid elongase 4)
- EXD3 (exonuclease 3'-5' domain containing 3)
- F3 (coagulation factor III, tissue factor)
- FANCE (FA complementation group E)
- FBRS (fibrosin)
- FBXO31 (F-box protein 31)
- FLJ11710
- FLJ22184
- FRS2 (fibroblast growth factor receptor substrate 2)
- FSCN1 (fascin actin-bundling protein 1)
- GBP2 (guanylate binding protein 2)
- GNA12 (G protein subunit alpha 12)
- GNA13 (G protein subunit alpha 13)
- GPATCH2L (G-patch domain containing 2 like)
- H1-3 (H1.3 linker histone, cluster member)
- IFI6 (interferon alpha inducible protein 6)
- IL4R (interleukin 4 receptor)
- IPO8 (importin 8)
- IPPK (inositol-pentakisphosphate 2-kinase)
- KCTD20 (potassium channel tetramerization domain containing 20)
- KMT5A (lysine methyltransferase 5A)
- KYAT1 (kynurenine aminotransferase 1)
- LAMA3 (laminin subunit alpha 3)
- LAMB3 (laminin subunit beta 3)
- LIN7A (lin-7 cell polarity scaffold A)
- LINS1 (lines homolog 1)
- MAP3K2 (mitogen-activated protein kinase kinase kinase 2)
- MBTPS2 (membrane bound transcription factor peptidase, site 2)
- MCC (MCC regulator of Wnt signaling pathway)
- MED4 (mediator complex subunit 4)
- MPG (N-methylpurine DNA glycosylase)
- MRPL44 (mitochondrial ribosomal protein L44)
- MTERF4 (mitochondrial transcription termination factor 4)
- MTHFSD (methenyltetrahydrofolate synthetase domain containing)
- MYL12A (myosin light chain 12A)
- MYO1E (myosin IE)
- NEAT1 (nuclear paraspeckle assembly transcript 1)
- NIPAL2 (NIPA like domain containing 2)
- NLRX1 (NLR family member X1)
- NRSN2 (neurensin 2)
- NT5DC3 (5'-nucleotidase domain containing 3)
- P2RX5 (purinergic receptor P2X 5)
- PDP1 (pyruvate dehydrogenase phosphatase catalytic subunit 1)
- PLEKHB1 (pleckstrin homology domain containing B1)
- POLR1E (RNA polymerase I subunit E)
- R3HCC1L (R3H domain and coiled-coil containing 1 like)
- RABEP1 (rabaptin, RAB GTPase binding effector protein 1)
- RPAP2 (RNA polymerase II associated protein 2)
- SDC3 (syndecan 3)
- SIRT2 (sirtuin 2)
- SKA1 (spindle and kinetochore associated complex subunit 1)
- SLC26A6 (solute carrier family 26 member 6)
- SLC35C1 (solute carrier family 35 member C1)
- SLC8B1 (solute carrier family 8 member B1)
- SLC9A2 (solute carrier family 9 member A2)
- SMPDL3B (sphingomyelin phosphodiesterase acid like 3B)
- SPINK4 (serine peptidase inhibitor Kazal type 4)
- STAG3L4 (STAG3 cohesin complex component like 4 (pseudogene))
- STARD13 (StAR related lipid transfer domain containing 13)
- STARD5 (StAR related lipid transfer domain containing 5)
- TAOK1 (TAO kinase 1)
- TAP1 (transporter 1, ATP binding cassette subfamily B member)
- TCTN2 (tectonic family member 2)
- TMCC2 (transmembrane and coiled-coil domain family 2)
- TMEM183A (transmembrane protein 183A)
- TRAIP (TRAF interacting protein)
- TRIM25 (tripartite motif containing 25)
- TRIM5 (tripartite motif containing 5)
- TSPYL2 (TSPY like 2)
- UGGT2 (UDP-glucose glycoprotein glucosyltransferase 2)
- WDR76 (WD repeat domain 76)
- WDR91 (WD repeat domain 91)
- ZNF141 (zinc finger protein 141)
- ZNF205 (zinc finger protein 205)
- ZNF428 (zinc finger protein 428)
- ZNF506 (zinc finger protein 506)
- ZNF747 (zinc finger protein 747)
- ZNF767P (zinc finger family member 767, pseudogene)
- ZSCAN31 (zinc finger and SCAN domain containing 31)
